Fusidic-Acid
Homo sapiens, Enrichr library LINCS L1000 Chem Pert Consensus Sigs

Set type: genes differentially expressed after treatment with a drug or compound
Resource: https://maayanlab.cloud/sigcom-lincs/#/Download

Up-regulated or higher (248):
ATP8B1, RCN2, PROM1, CPQ, KRCC1, GPX2, ABHD10, HIGD1A, CTSH, PRR11, AZIN1, CFI, CDKAL1, CSTA, CLEC4A, CD59, SORD, ITGA6, TAGLN2, CLDN8, CCNC, AQP9, AK4, AMD1, NDUFA1,
FMO1, IFI27, F5, RCAN1, BCL2A1, IL2RG, HS3ST1, CRYZ, FAM111A, IRAK3, UGT2B28, ITGAE, CAPZA2, SLC7A7, PERP, FERMT1, PLOD2, FGF1, CKS1B, FCN1, FMO2, PDP1, MECOM, SEPHS1, SHTN1,
ADCY7, TMPO, HLA-DOB, KRT5, LILRB2, TIMM9, SAT1, PREPL, DSG2, GNAQ, ATP5MC3, UBE2E3, ZC3H13, HNMT, RRAGD, KCTD12, CCNF, TXNIP, TACSTD2, ADD3, NAB1, SERPINA1, FABP7, PSMB8, AKR1C3,
UBE2W, ASRGL1, CHCHD7, BACH1, KRT19, PSMB9, KCNJ16, ADA2, SLC26A2, SH3YL1, ALOX5, NDUFB3, P2RY13, EIF2S3, MAGEA3, IKZF1, MNDA, KLF5, FAIM, IGSF6, LYN, GTPBP8, PTER, COL4A3, EYA2,
CLEC7A, DCUN1D1, LSM3, ALDH2, NAMPT, CDK14, MAGEA12, KLF9, ZBTB38, TESC, LY96, TERF2, ZNF721, SERP1, E2F2, RPRD1A, ADM, SPP1, CD86, ANXA1, PPA1, KCNJ15, SLPI, EPCAM, MMP12,
DYNLL1, ALB, MARCKS, LST1, CYP4F3, MYB, GABRP, ANGPT1, NDUFB1, GZMB, MRPL48, NFAT5, FGR, NINJ2, CLDN10, RHOB, PLEKHB1, NUDT21, ATP5PF, PCOLCE2, MPC1, TDO2, ECHDC1, FABP5, GLUL,
KRT23, TBPL1, LCP2, VTCN1, SMCO4, STEAP1, IFIT5, TLR1, EIF5A, ANXA3, OXR1, UQCRH, POLE2, HERPUD1, MAGEA6, TMT1A, DEFB1, UBE2E1, NDUFB5, SERPINA3, SRGN, MAP2K6, FZD6, IQGAP2, EHF,
PAH, CYBA, PLBD1, RAP2A, CYCS, QDPR, ADI1, LY75, CPVL, ANO1, SLC25A37, GSTP1, BBX, CASP2, RELN, PLG, GALNT3, IFI16, TF, WFDC2, TMEM260, ATP10D, CHPT1, ADGRE5, NEBL,
CYBB, GSTO1, SELL, ENPP2, SUV39H1, ALCAM, LILRA2, APOBEC3A, CKS2, INPP5F, ARG1, ENY2, ARL6IP1, NR1D2, COX7B, POLR2K, PLSCR1, HSP90AA1, CD200, RBBP8, HSPD1, G0S2, DKK1, FPR1, KLF2,
LSM5, AIF1, ATG3, RMI1, RGS4, LTF, CHI3L1, FKBP5, FGL2, S100A12, FCGR3B, SLC15A2, CDH1, RABGAP1L, GPM6B, EAPP, ANP32E, VCAN, CXCL8, CDKN1B, PIP5K1B, RUBCNL, HTATIP2

Down-regulated or lower (241):
METRN, PHLDA2, PRSS8, SMARCA4, MYO6, TIMP3, PPP1R13B, ERBB2, SMYD3, CDKN2A, PLXND1, AGR2, ACTC1, AMIGO2, DEGS1, CXCL3, RELB, INPP5A, IVL, DAAM2, MN1, CST6, CXCL2, COLEC12, PDE10A,
HOPX, NBL1, RGS13, RAI14, TNNI1, REG1A, MYL1, RNPS1, CFD, EMP1, PXDN, FXYD5, RHBDF1, TNIP1, GTF3C1, RRP12, DNAJC12, MLLT3, GEM, LAPTM4B, TMEM158, MGLL, PDLIM3, S100A7, PPL,
SI, MICAL1, CLEC3B, SEZ6L2, ELN, ITGA7, ISYNA1, AQP3, RFTN1, CRCT1, MRPS2, L1CAM, EGR1, ACTA1, NR4A2, THBS4, VKORC1, MALL, KCNN2, NPDC1, IPO13, CSRP1, GCG, LPCAT1, KCNS3,
LHFPL2, CARD10, BEX3, CACNA2D2, CARMIL1, STK25, OLFML2A, LPAR2, KRT20, APOD, DES, EIF3B, NVL, PKIG, HSPB3, PHLDA1, TSPAN4, SPRR2B, REEP1, TKTL1, POLR3E, LAMB2, HSPB7, TNFRSF1A, ATP9A,
SST, PIEZO1, GATAD2A, MEST, NUPR1, ADAMDEC1, REG3A, HMG20B, FKBP10, CHGB, PCNA, EML1, CNR1, ABCC3, PAM, MB, SNCA, ARMC9, AP3D1, PAEP, TLE2, COMP, BCAM, SOWAHC, EHD2,
HOMER2, TNFRSF21, MLPH, CPA3, GSDME, PRKCH, SUPV3L1, RBPMS, DEFA5, TPM2, SOX13, HPSE, CKB, LYPD1, TPSAB1, DACH1, CRIP2, ROBO1, NELL2, QSOX1, FOXF2, TSPAN15, EMP2, FOXF1, NETO2,
LDOC1, OBSL1, PRUNE2, PAPSS2, FUT1, TMEM45A, NXN, FN1, CAMK2N1, CHAC1, PXN, TNNC2, C2CD2, PLAAT3, SERPINB2, NIT1, TNNT1, GMPR, SMTN, ATP2B1, TPSB2, CRLF1, CLIC3, PLD3, YBX3,
DGKD, TUFM, SH3BP4, RAI2, GPRC5A, BDKRB1, SEMA3F, RGS20, PDGFD, FBLN1, FABP4, AXL, RABAC1, TEAD4, TTN, ITGA3, CD44, SEMA4C, ACADVL, KCTD5, MAST4, NOP2, ADIRF, TFF1, NR3C1,
NNMT, PTPRM, CPB1, ZZEF1, KLHL41, PDGFRL, CDC42BPA, PCSK1, CD9, UNC13B, TGFB1, PIK3R3, RAMP1, ZNF91, CPE, CD320, PLK2, RET, ADCY9, EXOSC10, TGFB1I1, PROCR, EEF1A2, REG1B, HBD,
CDC34, PMP22, CANT1, CITED2, CTH, RTN2, TBL1X, LPL, TSPAN12, DEFA6, MYO1D, MYH3, CTPS1, CKM, SQSTM1, CCL5
